# CRCGN014_HEPG2_3H:J12

Organism: Homo sapiens
Source: Harmonizome dataset Carcinogenome Chemical Perturbation Carcinogenicity Signatures
Set type: small molecule perturbation
Association: gene-small molecule perturbation associations by differential expression of gene following small molecule perturbation
Measurement: gene expression by L1000 assay

UnTrt perturbation at 3 h in HEPG2 (Carcinogenome)

Increased expression (22):
- MAP7 (microtubule associated protein 7)
- NUDT9 (nudix hydrolase 9)
- INPP4B (inositol polyphosphate-4-phosphatase type II B)
- HERC6 (HECT and RLD domain containing E3 ubiquitin protein ligase family member 6)
- MINDY1 (MINDY lysine 48 deubiquitinase 1)
- PNKP (polynucleotide kinase 3'-phosphatase)
- PPARG (peroxisome proliferator activated receptor gamma)
- CHMP6 (charged multivesicular body protein 6)
- KCNK1 (potassium two pore domain channel subfamily K member 1)
- ANO1 (anoctamin 1)
- KLHL9 (kelch like family member 9)
- STIMATE (STIM activating enhancer)
- CXCL2 (C-X-C motif chemokine ligand 2)
- STAT3 (signal transducer and activator of transcription 3)
- TIAM1 (TIAM Rac1 associated GEF 1)
- RRAGA (Ras related GTP binding A)
- TEX10 (testis expressed 10)
- EGF (epidermal growth factor)
- PPA2 (inorganic pyrophosphatase 2)
- GARRE1 (granule associated Rac and RHOG effector 1)
- GATA3 (GATA binding protein 3)
- TTC27 (tetratricopeptide repeat domain 27)

Decreased expression (27):
HSD17B11, CCNB2, OXA1L, PRPF4, VDAC1, ITFG1, NT5DC2, ZNF586, VAT1, IARS2, CDKN1B, CDC20, SLC7A5, CASP7, UBE3C, DERA, MAP4K4, GNAS, CDC25B, MXI1, PCNA, ATP6V1D, YTHDF1, HMGCS1, SLC35F2,
GOLGA6L9, EIF5
